Compound: carbinoxamine
Species: Homo sapiens
Database: DSigDB
Evidence: expression signature from Connectivity Map microarrays

Down in HL60 cells (6):
SIX3 CTSZ SSX1 POLH PTGER3 ABO

Up in HL60 cells (1):
SCAMP1

Up in PC3 cells (3):
APP RAD23B STK16
